GSE201042_2_v_4_ptpmt1_mouse
Mus musculus (genes given as human orthologs), Harmonizome dataset RummaGEO Gene Perturbation Signatures

wt ptgc cardiomyocytes control ptpmt1 specific knockout gcn2 nockout mouse line vs dko fst cardiomyocytes ptpmt1 specific knockout eif2a mutant mouse line (RummaGEO, )

Study: GSE201042
Link: https://rummageo.com/term-search?q=GSE201042
Set type: gene perturbation
Association: gene-gene perturbation associations by differential expression of genes across RNA-seq samples from NCBI GEO
Measurement: gene expression by RNA-seq

Increased expression (309):
ABCA7, ABCC1, ABCC8, ABI3, ADAMTS4, ADAMTSL4, ADGRA2, ADGRL1, AGRN, AHDC1, AHNAK2, AKNA, ALLC, AMPH, ANGPT2, ANGPT4, ANGPTL8, ANKRD23, ANKRD24, AP1G2, AP1S3, AP3B2, APOC1, APOC4, APOH,
ARAP3, ARHGAP23, ARHGAP45, ARHGEF1, ARHGEF15, ARID3B, ATCAY, ATXN2L, AUTS2, BAHCC1, BAHD1, BEND3, BICRA, BRPF3, BTNL2, C16orf96, C20orf141, C22orf23, CA12, CA14, CA4, CACNA1A, CACNA1B, CACNA1H, CACNA2D2,
CAD, CAMKK2, CAPN12, CAPN15, CARMIL3, CASZ1, CBARP, CCDC63, CCK, CCNB1IP1, CCND2, CCR4, CD3G, CD84, CDK18, CDKN1A, CEP170B, CFAP61, CIBAR2, CISH, CLIP2, COL18A1, COL20A1, COL4A1, COL4A2,
COXFA4L2, CPA6, CPLX3, CPNE8-AS1, CRB2, CRMP1, CRTAM, DGKZ, DKKL1, DLG4, DLK1, DNAH17, DOCK6, DPP10, ECM1, EFS, EIF2AK4, ENG, FAM163A, FAM193B, FES, FGD5, FIGNL2, FLT4, FN1,
FOXC2, FOXH1, FOXP3, FSBP, FSCN1, FTCD, GAPDH, GBX2, GIPR, GLDC, GMIP, GNAT1, GPER1, GPR146, GPR183, GPSM3, GRB7, GRHL1, GRIK5, GRIN2C, GRIP2, GSE1, HCN4, HDAC7, HELZ2,
HJV, HMCN2, HMGA1, HSPG2, HSPH1, IGF2BP1, IGFLR1, IL12RB1, INF2, IPO8, IQCE, IRX5, ITGA11, ITPR3, JAK3, KCNC3, KCNK7, KCP, KIF21B, KIF24, KMT2A, KMT2B, KMT2D, KRABD3, KRT8,
KSR1, LAMA5, LENEP, LENG8, LIN28A, LINGO2, LMF1, LMTK3, LRP1, LRP5, LRRC14B, LRRC4, LRRC8E, LTB4R2, LTBP4, LTK, MADD, MAP4K1, MARCHF9, MICAL3, MMP21, MPC1L, MROH1, MROH5, MTCL2,
MTHFSD, MYCBPAP, MYH7B, MYORG, MYOZ3, NAV3, NBEAL2, NCKAP5L, NCOR2, NEK4, NEURL1, NFATC1, NLGN2, NMRK2, NOL4L, NOPCHAP1, NOTCH1, NOTCH3, NOTCH4, NOVA2, NPHS1, NRG1, NRROS, NRXN3, OBSCN,
OCLN, ODAD1, OPRD1, OR2H2, OR4Q3, OR5I1, P2RY14, PALM, PCDH1, PCDHGC5, PELI2, PHKG1, PHYKPL, PIEZO1, PKD1, PLA2G4B, PLEKHN1, PLET1, PLIN4, PLXND1, PPCDC, PPP1R17, PPRC1, PRMT2IP, PRR12,
PRRC2A, PSMB11, PTGER1, PTPRF, PTPRN, PTPRU, QPRT, RAB6B, RASGRP2, RASGRP4, RASIP1, RBPJL, RFLNA, RHBDF2, RIN3, RNASE12, RNF17, RPL12, RTL1, RYR2, SACK1G, SACK1H, SCNN1B, SEMA3F, SEMA3G,
SEMA4D, SEMA6B, SETD1B, SFI1, SH3PXD2B, SHANK3, SIPA1, SIPA1L3, SLAMF6, SLC12A1, SLC26A9, SLC30A8, SLC66A3, SLC7A11, SLCO4A1, SMAD7, SMAGP, SORBS1, SOWAHB, SPEG, SPRED3, SSC5D, ST14, STAB1, STXBP2,
SYNGAP1, SZT2, TAF1D, TEAD3, THBS3, THSD4, THY1, TNFAIP2, TNFRSF10B, TNK2, TNRC18, TOR4A, TPPP, TPPP3, TPSG1, TRIM11, TRIM71, TRPM4, TSPAN32, TTBK2, TTLL3, UBXN11, UNC13D, USH1C, VEGFA,
VSIG2, VWF, WHRN, ZFHX2, ZFPM1, ZFR2, ZNF488, ZNF704, ZNF710

Decreased expression (809):
HADHA, HTATSF1, MARCHF5, PCDH18, STMN1, TCAP, COX20, NNT, RBBP7, CRLS1, STK38L, PLAAT3, THBS2, RHOQ, ACADVL, SSR3, SULF1, TBC1D15, MINPP1, PTPN4, MORF4L1, PSME4, CCNA2, LYPD6, UBE3A,
PSMD1, CAPZA1, ABCB7, DDX5, NRAS, YWHAE, TCEAL5, CAV3, DEPDC1, GPBP1, DNAJA2, FRMD5, HSD17B4, DDX3X, UHMK1, ANP32E, TMX2, TBC1D8B, FBLN5, PTPRK, ATP11C, GJA1, CMPK2, PAIP1, PDHX,
INSIG1, ATPAF1, BACE2, NUCLEOLIN, ACO2, RNF13, HBE1, TOP2B, SLITRK4, ADAMDEC1, AIFM1, C4orf46, HJURP, MARCHF6, HSPB7, GHITM, IL13RA1, SDHD, PGM5, ACADM, SLC4A1, VCP, ROBO1, ALDH1L2, SNX13,
USP47, CNEP1R1, GGH, PPP1R14C, SDHA, MYLK, CEMIP, KPNA2, NT5C2, SLIRP, GNAI1, PPP1CB, TCEAL8, ADAM10, PWWP3B, MYH10, RMND5A, CTNNB1, RNF128, USP9X, ZCCHC12, TOP2A, H2AZ2, ADAMTS19, PNRC2,
MORF4L2, UQCRC1, SF3B1, FTH1, SNAP91, ASB11, RPF1, KIF20B, SERP1, GPRIN3, TCEAL7, HSPA13, ARPC5, RTN4, STMN4, RAP1B, OXCT1, TNFRSF12A, MAT2B, CITED1, GRID2, TWSG1, TM2D1, CALM2, TNNT2,
RCAN1, CHMP2B, HMCN1, ACAT1, CSRP3, ATP5PB, TGFBR1, UQCRFS1, FBXO5, PLAGL1, DBI, HSPA9, VDAC2, METAP2, TMA7, RPS27A, ABCD3, TIMM21, BPNT2, YWHAH, CDK19, TNNC1, MSTN, PAFAH1B1, DOCK11,
TRIM2, AMMECR1, MAPRE2, ARF4, TCAF1, ATP2A2, RNF139, CNTLN, H2AZ1, YME1L1, SLC71A2, ATP5MC3, KCNK3, SNRPD1, FRAS1, ZNF706, H3-3A, LUM, DRAM2, ITGB1, SEPTIN2, PRNP, C14orf180, LARP7, GPC3,
SOX4, RPS6KA3, FAM8A1, PUM2, EIF4G2, HIF1A, COX6A2, STOM, ZNF436, PDK3, FABP3, FHL1, MED21, MSANTD4, APLP2, SMNDC1, DDC, UST, UCHL1, SLC25A4, XPO1, TRIL, ID2, PICALM, DPP4,
ATF3, GABRA4, MRPL1, NTN1, HMMR, PTN, ARRDC3, STAG2, LRCH2, PPP1R3A, ACTR3, TMTC1, AZIN1, SLC2A13, OGDH, EIF3A, QPCT, MTPN, DCLK1, STRN, SMPX, UBA3, GPRASP3, CCDC88A, PPP6C,
RBIS, KIF4A, TIMP2, KAT2B, MKI67, DCUN1D1, MPP2, CNOT6, PFN2, GRIN2A, SMARCA1, HBP1, RAB1A, PAIP2, SLC25A37, LMOD2, EIF1B, LPL, MICU2, POLR2B, SPTB, SPTSSA, ATXN7L3B, ASB4, EIF3J,
KITLG, ARPP19, HNRNPK, ZBTB33, UCHL5, ZFAND6, CFL2, FSTL1, CHM, NCAPG, PTBP3, MYOZ2, NDFIP1, KEL, CDKL1, PCDH11X, ATP5MK, PHTF2, DDR1, HSPA4L, ARL6IP1, CHRDL1, CRAT, TRDN, ATP5IF1,
PDK4, H2AX, PAPSS2, COPS2, CUL2, SCARB2, HSPD1, MYL2, PPIP5K2, IGF2R, CDKN2C, GPC4, RCN2, INPP4B, CYP39A1, RAP2C, PYGM, MGST3, CENPE, SPC25, MDH2, MYCBP2, DNTTIP2, CALCOCO1, ZNF711,
DHX9, CDC42, NDUFV2, SMC2, TENT5A, ATP1B1, CUL5, SSB, ARHGAP11A, RDH14, CD1D, CCDC107, ALDH1A2, GNG5, PDCD4, ATP6AP2, ITM2B, SEPTIN7, RND3, CAPN6, FGF2, CHRM2, NDUFS1, EMP1, ANXA5,
SGO2, ANTXR1, NOP10, RPS7, TMOD1, SMIM10L1, TPM1, PRPS1, GNAS, TMEM35A, JUN, CSRP2, CAV1, SLC38A4, LAMP1, IDH3G, MYBPC3, TFRC, ALDH5A1, HLF, SUZ12, SLC16A1, MTUS2, PDIA3, NRK,
PCNP, HIPK3, DNM1L, SKP1, COX6C, CLEC14A, NPNT, SYTL2, SPARC, CENPF, CUL4B, TMEM170B, MDH1, ANKRD1, ARHGAP18, ANXA6, UGP2, CHST11, TAX1BP1, EEF1A2, RRM2, ASPM, GMFB, CAVIN1, VBP1,
SLC12A2, MYH6, SESN3, BZW1, PCDH9, PPP2CA, CMPK1, KLHL31, PTPMT1, DCAF7, LBH, LAMC2, CALU, NAA30, CMYA5, UBE2N, DHX36, CBX3, SELENOT, CDH3, HMGN1, SPON1, GFRA1, TMSB4X, ORMDL1,
SLIT2, DSPP, CDC27, POSTN, CDH2, UQCR10, RAB6A, GRB10, NET1, ETFDH, DUSP16, TMED7, EPM2AIP1, ABAT, TM9SF3, APH1B, PHF6, SMPDL3A, RNF11, COX6A1, ALAS2, MAT2A, RETREG1, VDAC3, NDRG4,
TCEAL9, ARHGEF6, NUSAP1, FUNDC2, FMR1, SNTB1, PDGFRA, ROBO2, THSD7A, ELOC, MYH7, SCOC, RDX, FAM177A1, POLR2M, SCUBE2, TPX2, PGRMC1, CDO1, RAB18, COL6A6, NREP, ITFG1, NUCKS1, PSMD12,
HMGN5, KNL1, TSPAN3, GPX8, SNRPE, RNF38, ZBTB41, TM9SF2, RCN1, SERTAD4, SGCG, CCN1, SUCLG2, CBX5, ZDBF2, PNRC1, CSRP1, UQCRB, HEPH, ACADL, SH3BGR, SH3KBP1, LPAR3, CSDE1, C1GALT1,
CCNY, PRKACA, PMPCB, EIF4B, CYC1, PROX1, B2M, BRIX1, STRIP2, LARS2, SHOX2, APOO, LAMA4, ATP5PF, PPP2R3A, SUB1, API5, IVD, ZNF518A, PLS3, SERINC1, SPCS1, LMX1A, B4GAT1, CETN3,
IGF1, DEK, NPR3, SLC40A1, LAPTM4A, BTG1, TPR, KLHL13, NDUFS4, VCL, ITGA8, CASQ2, SORBS2, ABHD13, NEDD4, TRAK2, YWHAZ, HERC3, PDHB, MTX2, PKIA, ACSS1, ATP5F1E, ETFA, ITIH3,
SLC35F5, ACTC1, ATRX, TRIB2, TNXB, MFAP4, HNRNPD, SOX11, NAE1, NPPA, APELA, NAA50, CD164, COL12A1, SMYD1, CSTF3, CHMP4B, LDHB, BMPR1A, RANBP2, GSN, SMC3, TSPYL4, PPP3R1, SEMA5A,
MUC16, POPDC1, HFM1, TSPAN2, HAT1, REC8, RPS2, HMGB2, DDX6, NDUFAF4, PLN, USP1, CPQ, AK6, CAPZA2, OSBPL8, AK1, CANX, IDH1, SLFN14, DZIP3, CYP7B1, ILK, PBK, TUBB4B,
SRP14, ENY2, DLD, COXFA4, ALPK2, SLC30A4, YWHAQ, NDUFC1, DIPK2A, GMPR, TXNIP, SEM1, COL11A1, ARL8B, IDH2, FLRT2, MLF1, RBPJ, CDC50A, PTP4A1, PERP, SMIM36, CD24, CKAP5, FH,
PNPT1, NDUFB6, NLRP10, HADHB, CGGBP1, CXCL12, TENT5C, TGFB3, TMEM47, PRC1, ERLEC1, ACVR1C, FGF13, LGR4, TMEM71, VPS4B, USP14, PSMA4, SUCLA2, WAC, PSMA1, HNRNPA1, COQ10B, TMEM254, ESCO2,
OPA1, KIF11, RAB2A, ZWINT, SSPN, NADK2, SDC2, NUDT4, GFM1, CDH11, NIPBL, PHYH, HMGB1, INHBA, NOL6, MAPRE1, HMGN3, RAD21, TOX3, SH3BGRL, RAB3IP, LMCD1, SKA2, HMGN2, LOX,
MIS18BP1, SLMAP, UBE2L6, UQCRC2, CA2, CFH, CCNB1, SYPL2, RRAD, CTSE, PLK2, HBZ, GDI2, CA3, TUBA1B, DPH3, STBD1, HNRNPA2B1, PSMA3, SEPTIN6, CIP2A, HEMGN, TMX4, MAP3K20, ITM2A,
ADAMTS8, CLTC, TUG1, HNRNPU, ARSB, DCN, CASP3, RAB10, ME1, RPL35A, PDE3A, FILIP1L, TMEM59, TBX20, PABIR2, C6orf62, CPE, MATR3, BCHE, NDUFS3, TRIM59, CUL3, ATP5F1A, ADGRL3, ROR1,
TMEM168, TMEM167A, ATP5F1B, SERINC3, NEXN, LMNTD1, SACS, CLCN5, MGP, MYL4, THBS4, SPTA1, DBT, PCM1, EPB42, DDOST, GOLM2, R3HCC1, TRIM23, GJA5, FAM171B, PKP4, SRSF1, DYNLT3, TSN,
TBX18, HNRNPDL, TIPRL, DGKK, PCLAF, SPON2, PDLIM3, FAM81A, NDC80, ARMCX3, SERPINE2, DUSP8, HDAC2, DLST, MMGT1, TMEM182, CCNI, ATP6AP1, KLHL9, NUDT21, NCAM1, TRIM10, EIF1AX, GYG1, ATP5F1C,
ZFR, CRIPT, NBN, GTSF1, ACTN2, SUMO1, TP53INP2, SMC4, MB, EID1, CNN1, IGFBPL1, PRKAR1A, PURB, NDUFS6, ZNF22, ABRACL, ATP5ME, ACSL3, TXNDC12, RHCE, IREB2, HTRA1, ARHGAP5, ACVR2A,
PDK2, FBLN1, BUB1, SELENOP, TUBA1A, REV3L, DPYSL3, MRPL50, ATP1A1, PRDX2, CLPX, DSTN, CPEB4, EPHA3, ITGB8, MCAM, STARD7, RCAN2, NEK7, HMGB3, B3GNT2, HNRNPH1, PGRMC2, PREP, PPM1L,
SLC38A5, GMPS, ZFAND5, NDRG2, GLRX, SFRP1, NDUFA5, CCN2, ERMAP
